Organism: Homo sapiens
Source: Enrichr library LINCS L1000 Chem Pert
Set type: genes differentially expressed after treatment with a drug or compound
Resource: https://clue.io/

Up-regulated or higher (73):
ADSL, ANK1, AOX1, AP3S2, APOBEC3A, APOBEC3B, APOC4, ARFIP1, ARHGAP12, ARID5B, ARMH3, ART3, ASF1A, ASGR2, ASH1L, BABAM2, BAIAP3, BAZ1B, BRCA2, BTBD2, BUB1, C11orf71, CBLL1, CCDC59, CDK10,
CGA, CHCHD7, COPZ2, CYP1A2, CYP2E1, CYTH1, DEFB1, DNAJA2, EHD2, EPS15, FAM135A, GABRA6, GPX1, GRM5, HEMK1, HEXIM1, HTR5A, IDH2, IFT81, IL16, INVS, LAP3, LGI1, LRFN4, NPDC1,
NR4A2, PARM1, PLXNB2, PPP1R7, PRCP, PRR16, PTGDR, PTMA, RNF34, SBSPON, SMYD3, SPATA6, TAF4, TGM2, TIMCC, TRIM13, TRPV6, WIPF2, ZNF10, ZNF821, ZNF83, ZNF862, ZWINT

Down-regulated or lower (73):
KDELR2, NR3C1, NR0B1, DNPH1, NPBWR2, NPR2, REX1BD, PMP22, CLPP, DHRS2, DBI, DPY19L2P2, NUDT2, CA6, KCNA6, NR0B2, TFAP2A, PNLIPRP2, AGPAT1, CAPZB, AHSA1, FTSJ1, DSG2, FDFT1, OR7A5,
CCL18, PGGT1B, ZSCAN16, DDX4, SH3BP5, ZSCAN12, WASHC3, IGFBP6, ABCF2, CARMIL1, LIMS1, MIF, EIF2S2, CIB2, DHRS9, JPT2, KCND3, PAN2, EYA2, PMPCA, CASP2, CPNE6, ARIH1, KCNK5, FAM149B1,
CDKN1B, KNOP1, ACSBG1, NR2F6, AHSG, ALDH9A1, BNC2, DYNLT3, PLEKHH3, EPB41L1, HHEX, ACRV1, GGCX, ZZEF1, NAXD, ZYX, ITGB3, CD1B, CPS1, CACNA1I, SNHG20, CA5BP1, EPS8

Gene set: CPC001 HCC515 6H-halcinonide-10.0
